# BRD-K83778500_AT-CSC-18 BRD-K01121114_PC3_6.0_h_10.0_um

Organism: Homo sapiens
Source: Harmonizome dataset LINCS L1000 CMAP Signatures of Differentially Expressed Genes for Small Molecules
Set type: small molecule perturbation
Association: gene-small molecule associations by differential expression of gene following small molecule perturbation
Measurement: gene expression by L1000 assay

Increased expression (43):
- AARS1 (alanyl-tRNA synthetase 1)
- ARID5B (AT-rich interaction domain 5B)
- ASNS (asparagine synthetase (glutamine-hydrolyzing))
- ATF4 (activating transcription factor 4)
- CARS1 (cysteinyl-tRNA synthetase 1)
- CHAC1 (ChaC glutathione specific gamma-glutamylcyclotransferase 1)
- CTH (cystathionine gamma-lyase)
- CXCL10 (C-X-C motif chemokine ligand 10)
- CXCL2 (C-X-C motif chemokine ligand 2)
- DDIT4 (DNA damage inducible transcript 4)
- EIF2S2 (eukaryotic translation initiation factor 2 subunit beta)
- GADD45A (growth arrest and DNA damage inducible alpha)
- GARS1 (glycyl-tRNA synthetase 1)
- HERPUD1 (homocysteine inducible ER protein with ubiquitin like domain 1)
- IARS1 (isoleucyl-tRNA synthetase 1)
- IFRD1 (interferon related developmental regulator 1)
- MARS1 (methionyl-tRNA synthetase 1)
- MCL1 (MCL1 apoptosis regulator, BCL2 family member)
- MOXD1 (monooxygenase DBH like 1)
- MTHFD2 (methylenetetrahydrofolate dehydrogenase (NADP+ dependent) 2, methenyltetrahydrofolate cyclohydrolase)
- MYC (MYC proto-oncogene, bHLH transcription factor)
- NRIP1 (nuclear receptor interacting protein 1)
- NUPR1 (nuclear protein 1, transcriptional regulator)
- PHGDH (phosphoglycerate dehydrogenase)
- PLAT (plasminogen activator, tissue type)
- PLS3 (plastin 3)
- PMAIP1 (phorbol-12-myristate-13-acetate-induced protein 1)
- PSAT1 (phosphoserine aminotransferase 1)
- PTGS2 (prostaglandin-endoperoxide synthase 2)
- RIPK2 (receptor interacting serine/threonine kinase 2)
- RPS4Y1 (ribosomal protein S4 Y-linked 1)
- SARS1 (seryl-tRNA synthetase 1)
- SHMT2 (serine hydroxymethyltransferase 2)
- SLC7A1 (solute carrier family 7 member 1)
- SLC7A11 (solute carrier family 7 member 11)
- SNAI2 (snail family transcriptional repressor 2)
- TARS1 (threonyl-tRNA synthetase 1)
- TLK2 (tousled like kinase 2)
- TRIB3 (tribbles pseudokinase 3)
- TSC22D3 (TSC22 domain family member 3)
- VEGFA (vascular endothelial growth factor A)
- WARS1 (tryptophanyl-tRNA synthetase 1)
- YARS1 (tyrosyl-tRNA synthetase 1)

Decreased expression (9):
- GATM (glycine amidinotransferase)
- XIST (X inactive specific transcript)
- SLC1A1 (solute carrier family 1 member 1)
- GSTA1 (glutathione S-transferase alpha 1)
- CALM1 (calmodulin 1)
- SCGB1D2 (secretoglobin family 1D member 2)
- SRGN (serglycin)
- NCAM1 (neural cell adhesion molecule 1)
- KLHL21 (kelch like family member 21)
